Organism: Homo sapiens
Source: Harmonizome dataset DeepCoverMOA Drug Mechanisms of Action
Set type: drug perturbation
Association: gene-small molecule associations by differential expression of gene following small molecule perturbation
Measurement: protein expression by mass spectrometry

High expression (100):
- BAIAP2 (BAR/IMD domain containing adaptor protein 2)
- VASN (vasorin)
- ERVMER34-1 (endogenous retrovirus group MER34 member 1, envelope)
- AZGP1 (alpha-2-glycoprotein 1, zinc-binding)
- RAET1G (retinoic acid early transcript 1G)
- ENO1 (enolase 1)
- SEMA7A (semaphorin 7A (JohnMiltonHagen blood group))
- RNF220 (ring finger protein 220)
- HHEX (hematopoietically expressed homeobox)
- SDC1 (syndecan 1)
- SESN1 (sestrin 1)
- AREG (amphiregulin)
- SON (SON DNA and RNA binding protein)
- RAD9A (RAD9 checkpoint clamp component A)
- CYP4F11 (cytochrome P450 family 4 subfamily F member 11)
- ICOSLG (inducible T cell costimulator ligand)
- UCK1 (uridine-cytidine kinase 1)
- GPC1 (glypican 1)
- CKM (creatine kinase, M-type)
- DCAF5 (DDB1 and CUL4 associated factor 5)
- SDC4 (syndecan 4)
- RETREG2 (reticulophagy regulator family member 2)
- ATG4A (autophagy related 4A cysteine peptidase)
- PIP4P2 (phosphatidylinositol-4,5-bisphosphate 4-phosphatase 2)
- GLMP (glycosylated lysosomal membrane protein)
- MEF2A (myocyte enhancer factor 2A)
- CRIM1 (cysteine rich transmembrane BMP regulator 1)
- CDPF1 (cysteine rich DPF motif domain containing 1)
- CYP24A1 (cytochrome P450 family 24 subfamily A member 1)
- CNTLN (centlein)
- SOX4 (SRY-box transcription factor 4)
- ATXN1 (ataxin 1)
- SURF2 (surfeit 2)
- LINGO1 (leucine rich repeat and Ig domain containing 1)
- RFXAP (regulatory factor X associated protein)
- PACRGL (parkin coregulated like)
- SAP30L (SAP30 like)
- HMGB2 (high mobility group box 2)
- GLRX5 (glutaredoxin 5)
- SEMA4C (semaphorin 4C)
- RPL37 (ribosomal protein L37)
- CCPG1 (cell cycle progression 1)
- NFE2L1 (NFE2 like bZIP transcription factor 1)
- AXL (AXL receptor tyrosine kinase)
- ANKRD39 (ankyrin repeat domain 39)
- ZBTB38 (zinc finger and BTB domain containing 38)
- MPP2 (MAGUK p55 scaffold protein 2)
- ANAPC11 (anaphase promoting complex subunit 11)
- FRMD6 (FERM domain containing 6)
- DHRS3 (dehydrogenase/reductase 3)
- ABLIM2 (actin binding LIM protein family member 2)
- TMEM63A (transmembrane protein 63A)
- C18orf32 (chromosome 18 open reading frame 32)
- BFAR (bifunctional apoptosis regulator)
- SMIM12 (small integral membrane protein 12)
- KITLG (KIT ligand)
- CST6 (cystatin E/M)
- HSP90AA4P (heat shock protein 90 alpha family class A member 4, pseudogene)
- LTBP3 (latent transforming growth factor beta binding protein 3)
- UBAP1 (ubiquitin associated protein 1)
- ATXN7L3B (ataxin 7 like 3B)
- TRIB3 (tribbles pseudokinase 3)
- APOO (apolipoprotein O)
- HSPA1L (heat shock protein family A (Hsp70) member 1 like)
- TTN (titin)
- NHSL1 (NHS like 1)
- ZNF160 (zinc finger protein 160)
- EBAG9 (estrogen receptor binding site associated antigen 9)
- PTPRK (protein tyrosine phosphatase receptor type K)
- NSUN3 (NOP2/Sun RNA methyltransferase 3)
- NUDT14 (nudix hydrolase 14)
- ABCB6 (ATP binding cassette subfamily B member 6 (LAN blood group))
- TIMP2 (TIMP metallopeptidase inhibitor 2)
- NKAPD1 (NKAP domain containing 1)
- MACIR (macrophage immunometabolism regulator)
- SLC9A1 (solute carrier family 9 member A1)
- NOP16 (NOP16 nucleolar protein)
- ID1 (inhibitor of DNA binding 1)
- SLC38A7 (solute carrier family 38 member 7)
- UQCR10 (ubiquinol-cytochrome c reductase, complex III subunit X)
- UXT (ubiquitously expressed prefoldin like chaperone)
- NOPCHAP1 (NOP protein chaperone 1)
- NME6 (NME/NM23 nucleoside diphosphate kinase 6)
- PRKAB2 (protein kinase AMP-activated non-catalytic subunit beta 2)
- PMS1 (PMS1 homolog 1, mismatch repair system component)
- CBR1 (carbonyl reductase 1)
- TCF19 (transcription factor 19)
- CBY1 (chibby 1, beta catenin antagonist)
- YWHAQ (tyrosine 3-monooxygenase/tryptophan 5-monooxygenase activation protein theta)
- SNRNP35 (small nuclear ribonucleoprotein U11/U12 subunit 35)
- TCTN3 (tectonic family member 3)
- H2BC20P (H2B clustered histone 20, pseudogene)
- HMGB1 (high mobility group box 1)
- GLCCI1 (glucocorticoid induced 1)
- ZNF169 (zinc finger protein 169)
- MFGE8 (milk fat globule EGF and factor V/VIII domain containing)
- INPP5J (inositol polyphosphate-5-phosphatase J)
- RHBDF1 (rhomboid 5 homolog 1)
- DENND11 (DENN domain containing 11)
- ACE (angiotensin I converting enzyme)

Low expression (100):
- F10 (coagulation factor X)
- RAB11FIP4 (RAB11 family interacting protein 4)
- TSPAN5 (tetraspanin 5)
- TSPAN14 (tetraspanin 14)
- YIF1A (Yip1 interacting factor homolog A, membrane trafficking protein)
- ADAM10 (ADAM metallopeptidase domain 10)
- ADSS1 (adenylosuccinate synthase 1)
- FBXL8 (F-box and leucine rich repeat protein 8)
- MAGEA6 (MAGE family member A6)
- HPX (hemopexin)
- CCAR2 (cell cycle and apoptosis regulator 2)
- AGAP1 (ArfGAP with GTPase domain, ankyrin repeat and PH domain 1)
- ANKRD10 (ankyrin repeat domain 10)
- AP1S3 (adaptor related protein complex 1 subunit sigma 3)
- TSPAN15 (tetraspanin 15)
- CUL9 (cullin 9)
- TMEM40 (transmembrane protein 40)
- COMMD5 (COMM domain containing 5)
- PHETA1 (PH domain containing endocytic trafficking adaptor 1)
- ADAM9 (ADAM metallopeptidase domain 9)
- LIMCH1 (LIM and calponin homology domains 1)
- ACTR3B (actin related protein 3B)
- FAM117A (family with sequence similarity 117 member A)
- ROGDI (rogdi atypical leucine zipper)
- EVL (Enah/Vasp-like)
- ZFHX4 (zinc finger homeobox 4)
- HECA (HECA ribonucleoprotein granule regulator)
- SRD5A3 (steroid 5 alpha-reductase 3)
- DNPH1 (2'-deoxynucleoside 5'-phosphate N-hydrolase 1)
- C9orf40 (chromosome 9 open reading frame 40)
- NOLC1 (nucleolar and coiled-body phosphoprotein 1)
- SDR16C5 (short chain dehydrogenase/reductase family 16C member 5)
- CILP2 (cartilage intermediate layer protein 2)
- SEZ6L2 (seizure related 6 homolog like 2)
- C2CD4C (C2 calcium dependent domain containing 4C)
- AKIRIN2 (akirin 2)
- ARID5B (AT-rich interaction domain 5B)
- TMEM14C (transmembrane protein 14C)
- ZBTB41 (zinc finger and BTB domain containing 41)
- HTT (huntingtin)
- MSH5 (mutS homolog 5)
- ENTR1 (endosome associated trafficking regulator 1)
- HSPA8 (heat shock protein family A (Hsp70) member 8)
- CCNE1 (cyclin E1)
- TTL (tubulin tyrosine ligase)
- NPHP1 (nephrocystin 1)
- PSMB9 (proteasome 20S subunit beta 9)
- PRKAA2 (protein kinase AMP-activated catalytic subunit alpha 2)
- KLHDC10 (kelch domain containing 10)
- KLC3 (kinesin light chain 3)
- NDUFAF6 (NADH:ubiquinone oxidoreductase complex assembly factor 6)
- WWOX (WW domain containing oxidoreductase)
- TMC6 (transmembrane channel like 6)
- BAZ2B (bromodomain adjacent to zinc finger domain 2B)
- VPS54 (VPS54 subunit of GARP complex)
- H1-6 (H1.6 linker histone, cluster member)
- RTN2 (reticulon 2)
- UFC1 (ubiquitin-fold modifier conjugating enzyme 1)
- TRAK2 (trafficking kinesin protein 2)
- EIF4EBP2 (eukaryotic translation initiation factor 4E binding protein 2)
- OTX1 (orthodenticle homeobox 1)
- ASTE1 (asteroid structure-specific endonuclease 1)
- TUBAL3 (tubulin alpha like 3)
- SZT2 (SZT2 subunit of KICSTOR complex)
- ZNF174 (zinc finger protein 174)
- CASKIN1 (CASK interacting protein 1)
- NR4A2 (nuclear receptor subfamily 4 group A member 2)
- BCLAF3 (BCLAF1 and THRAP3 family member 3)
- DNAH5 (dynein axonemal heavy chain 5)
- MCOLN1 (mucolipin TRP cation channel 1)
- UVRAG (UV radiation resistance associated)
- FKBP1A (FKBP prolyl isomerase 1A)
- CCDC32 (coiled-coil domain containing 32)
- ATG4C (autophagy related 4C cysteine peptidase)
- DPH6 (diphthamine biosynthesis 6)
- TGFB1I1 (transforming growth factor beta 1 induced transcript 1)
- TP73 (tumor protein p73)
- BLOC1S3 (biogenesis of lysosomal organelles complex 1 subunit 3)
- SNTA1 (syntrophin alpha 1)
- NAP1L1 (nucleosome assembly protein 1 like 1)
- STAB1 (stabilin 1)
- EVA1C (eva-1 homolog C)
- RPGR (retinitis pigmentosa GTPase regulator)
- DCLRE1B (DNA cross-link repair 1B)
- TNPO2 (transportin 2)
- SHC4 (SHC adaptor protein 4)
- TMCO6 (transmembrane and coiled-coil domains 6)
- TTC39A (tetratricopeptide repeat domain 39A)
- TRAF3IP2 (TRAF3 interacting protein 2)
- SEL1L3 (SEL1L family member 3)
- ARHGDIB (Rho GDP dissociation inhibitor beta)
- ZNF35 (zinc finger protein 35)
- B4GALNT1 (beta-1,4-N-acetyl-galactosaminyltransferase 1)
- NAA80 (N-alpha-acetyltransferase 80, NatH catalytic subunit)
- FBXO34 (F-box protein 34)
- FZR1 (fizzy and cell division cycle 20 related 1)
- OVCA2 (OVCA2 serine hydrolase domain containing)
- MSMO1 (methylsterol monooxygenase 1)
- PALB2 (partner and localizer of BRCA2)
- CDC42EP3 (CDC42 effector protein 3)

Gene set: Prinomastat
Link: https://pubchem.ncbi.nlm.nih.gov/compound/466151
